Organism: Homo sapiens
Source: Enrichr library LINCS L1000 Chem Pert
Set type: genes differentially expressed after treatment with a drug or compound
Resource: https://clue.io/

Up-regulated or higher (91):
ABCE1 ABRAXAS2 ACO2 ADCK2 ADH5 ADRB2 AKAP13 ALPG AMDHD2 ARRB2 ASPN ATP11A ATXN7L1 BACE1 BAG4 BRAP C11orf71 C5 CAB39 CACNA1I CASP6 CBLL1 CCDC144A CCDC59 CCKBR
CCL25 CD44 CD93 CDKN1B CHMP3 CNOT8 CORO1A CPS1-IT1 CRB1 CRTC3 CRY2 CYP51A1 DCAF8 DICER1 DPT ERG ETF1 FBXL12 GAPDH GOLGA2 GTF2E2 HADHA HNF4G HSP90B1 IFNA2
IGHM INF2 ITGA2B ITGB2 JAK3 JPT2 KCNK7 KIF15 KLHL21 KLHL26 KPNB1 LEPR LOX MARS1 MNAT1 NFIB NFX1 NPRL3 NUDT21 PAGR1 PHGDH PLS1 PNLIPRP2 PPP2R5D PRCP
PTK2B PTPRA PTPRF RASA1 RETREG2 S100A13 SF3B3 SOS2 SPR TNFAIP1 TSR3 UBE2C UBQLN2 WDR83OS ZNF365 ZNF586

Down-regulated or lower (51):
CCDC106, ENDOU, ITGA8, DNAJC12, DCAF6, GNG5, CCND3, FFAR2, ZNF821, FOXD2, MRPL19, HDGFL3, IGF2R, CERK, HNRNPH2, FDFT1, MPC1, HTR2C, ADAM28, NPAS2, PROS1, NUDT7, CAPG, CD63, ZNF862,
HDAC6, KAZN, ADCY9, RAC2, CEP72, HNF4A, LPGAT1, RUVBL1, ALX3, CDC25B, ZNF83, CRYGC, CA4, RREB1, GATA1, ALMS1, ATP6V1C1, CRYGB, DUSP3, HTRA1, CCHCR1, PGRMC1, IARS2, BCL6, IQCH,
USP22

Gene set: CPC006 RMGI 6H-pifithrin- ?-10.0
